Organism: Homo sapiens
Source: Enrichr library RNAseq Automatic GEO Signatures Human
Set type: genes differentially expressed between conditions of a GEO RNA-seq study

Up-regulated or higher (250):
IL17RE, NEXMIF, RASSF9, TTC3P1, GRTP1, INHBB, MATCAP2, GPLD1, OVCH2, SORBS1, PHYHIP, CA6, AARD, GLS2, TATDN2P3, WNK2, VSIG8, CCL28, FABP7, VTCN1, ENTREP1, GHR, LONRF1, RP11-255H23.2, BCHE,
PLEKHH1, ANKRD18B, NOVA1, RAPGEF4, PON3, NPY5R, EDA, PAIP2B, RP11-443P15.2, SLC12A2, CIDEC, PRKAA2, FITM2, SEMA3G, AHNAK, SYN2, KLF8, CDH22, LGI3, KLK1, PCK1, RERGL, SMIM10L2A, ERBB4, NDNF,
SP8, RP11-98L5.5, CYP4X1, GPR12, PLIN4, PLIN1, ATP1A2, SLC60A1, ITPRID1, ABCA3, MAMDC2, RHPN2, PCSK2, TFAP2B, GPRC5C, SVOPL, CNKSR2, IL34, SERPINA5, AMOT, USP54, DNER, CHAD, PPP1R1B, MYRFL,
FREM2, PLCB4, POU3F3, EEF2K, MTERF2, DACT2, GATA3, SLC35G1, WIF1, SCN7A, BTBD16, CSTPP1, DIPK1C, FAM234B, ARHGEF26, ID4, DMD, C1QTNF7, SLC25A4, ALDOC, NRG4, C2orf72, CMYA5, PLEKHA6, HS6ST3,
DBX2, ENHO, SAPCD1, ESRRG, PCDHGB4, CHP2, WNT2B, MAPK4, AGR3, CLSTN2, SGCG, GRB14, AHCYL2, TMEM132B, KRT10-AS1, MAPT, TMEM139, SOX6, RPS6KA6, PCDHGB5, PPARGC1A, PANK1, CAMK2B, KCNA4, BTC,
OXGR1, SNX18P7, BCAN, PLAAT5, ANKRD18A, PLEKHA1, MTURN, SCGB2A1, PTPN21, MUC7, STK32A, TRPV6, ATP13A5, SYDE2, TNMD, ADCY2, CTC-344H19.6, MATN4, PNPLA3, MSMB, LGALS12, ACADL, SLC25A27, ZNF204P, TNNC1,
ESPN, BEND7, RP11-392E22.9, CKMT2, BOC, RGMB, MYOM2, HMGCS2, C7, ADCY5, EDAR, PRKN, ATP6V0A4, CNTNAP3, MYOC, SEMA3E, MT4, SETD6, NPY1R, THRSP, WDR72, RIMS1, WNT4, PAMR1, NRG2,
ATP6V1B1, PLAAT1, TG, CHDH, SFTPC, NTRK3, LRP1B, CLXN, VSIG10, AK7, TRARG1, PCDHGA2, TF, CNGA1, LTBP4, DNAJB2, VWA2, EMX2, IGFL2, FBXL16, ANKFN1, CHRM3, GPD1, ZNRF3, GAN,
KRT77, HDAC5, ANKS1B, CDH12, CHRM1, TLCD4, MACROD2, SYT9, RTL10, B3GALT5, MYH15, ABCA10, ADCY8, HPSE2, SLITRK6, PHF2P2, STAC2, ROPN1B, MIR1199, YBX2, SYT8, SOX5, SLC2A4, KLHL31, ALDH5A1,
HSPB7, IRS4, NR3C2, CYP2W1, FASN, SLC9A2, UGT3A2, SCIN, GPAM, AKAP1, PLCZ1, RNF180, ARFGEF3, KY, NKD1, DPP6, PRODH, RP11-548K23.11, PKHD1, SUN1, FA2H, PHYHD1, IGSF9, STAR, CKB

Down-regulated or lower (250):
CHST11, B2M, ST8SIA4, PITPNM1, IFI6, SAT1, NLRC5, NABP1, TYMP, GSDMD, SEPTIN6, PIK3CG, TRIM22, HLA-DMA, TRAF3, LYN, TAP1, IL10RA, CD163, PREX1, HCK, PDP1, SAMD9L, CHPF2, C5AR1,
LAT2, THEMIS2, FCGR2A, SEL1L3, STAT1, PLSCR1, CTSZ, GBP5, H4C11, PTPN22, IFI44, CTSL, CD68, ACSL4, ADA2, RASSF2, GPR68, EPB41L3, TRBC2, CAP1, P2RY8, CD96, TNFRSF1B, BTN3A3, WARS1,
LCP1, HLA-A, ARHGAP30, DOCK2, MPEG1, SHFL, ADPGK, GPR183, ACP5, TYROBP, ATP6V1B2, CXCL9, PSMB8, NMI, JCHAIN, IFI30, DSE, CD86, GNGT2, IFIT3, APOBEC3G, TLR2, ARHGAP45, ST3GAL1, CERKL,
ENTPD1, CORO1A, NPL, TTYH3, DTX3L, STK17B, IGKC, LAP3, LHFPL2, PITPNC1, PARP12, PSME2, RFX5, PTAFR, SLC36A1, CD53, SIPA1, CYTH4, SP100, PLXNC1, ACTB, HCLS1, CCR1, PIP4K2A, LYZ,
CYBB, MTHFD2, HLA-DPA1, ITGA4, FPR3, SPOCK2, FAM78A, PTPRJ, EHBP1L1, PIK3AP1, CD84, IGHG1, CTSB, CASP10, COTL1, LPXN, PPP1R18, ARPC1B, KLHL6, TIMP1, CYRIB, SAMD9, CXCR4, RAB33A, DRAM1,
HLA-DMB, SLAMF7, GRB2, DOCK10, SRGN, CEMIP2, GLIPR2, FAS, CYTIP, SAMHD1, MYO1F, IRF1, SLFN5, CTSS, NCKAP1L, SLC7A7, PARP9, SFMBT2, ITGB2, VCAM1, OAS2, STAT2, SLC15A3, ICAM1, CD2,
SLC39A14, IGSF6, IRF9, PARP14, IKZF1, CYBC1, LAPTM5, SMAP2, TLR1, FAM20A, CCM2, FYB1, CD14, ARHGAP25, TNFSF10, PDPN, MYO9B, PIK3R5, FCER1G, MLKL, LPIN2, MS4A7, ARSB, SYT11, STK17A,
CYBA, ITGAX, NRP2, ISG20, SOCS3, HLA-DRA, VOPP1, EVI2A, DMXL2, SLC20A1, STK4, PSME1, SLFN11, BTN3A1, IRF8, RGS16, UBE2L6, SLC43A2, TGFB1, HLA-DPB1, APOL2, HAVCR2, FGD3, CCL5, STARD3NL,
GBP3, TMSB10, HLA-B, RAB31, GBP1, SEC24D, WIPF1, WDFY1, GPRIN3, IGLC2, PSMB10, CRISPLD2, SLC16A3, AKNA, VMP1, PTPRC, IFNAR2, HLA-C, SASH3, ADAM19, CLEC7A, HLA-DRB1, GSTO1, EPSTI1, MGAT2,
TRPM2, BIN2, IFI27, IL7R, RNF213, APOL1, B4GALT5, ADAR, HLA-F, SH2B3, IFITM3, GBP2, CD74, ZNFX1, RUBCNL, FCGR3A, IFITM1, SLA, CASP4, FMNL3, LIMK1, MVP, BTN3A2, PLEKHO1, E2F3

Gene set: Variable Parasite Load Leishmaniasis GSE127831 1
Study: GSE127831
